# AC-84-QG99_10uM

Organism: Homo sapiens
Source: Harmonizome dataset NIBR DRUG-seq U2OS MoA Box Gene Expression Profiles
Set type: drug perturbation
Association: gene-drug perturbation associations by differential expression of gene following drug perturbation
Measurement: gene expression by RNA-seq

Dose=10uM (Novartis)

Increased expression (246):
RPL23, RPL31, RPL37, RPS13, TPT1, TMSB10, RPS24, S100A10, RPS4X, YWHAB, RPL22, RNASE1, RPL12, RSL24D1, RPLP2, RPL7, TMBIM6, RPS12, RPS3A, NBEAL1, RPS20, EIF1, SLIRP, RPL11, RPS23,
TOMM5, RPL36AL, RPS8, LDHB, RPL27A, RPL26, RPL38, ATP5PF, NACA, MYL12B, MRPL33, RPL9, RPS6, XAGE1A, RPS21, RPL5, NDUFB4, RPS27A, MYL12A, COX6A1, VIM, RPL35, PSMA3, TXN2, AIMP2,
PFDN5, RPS27L, ATP5MF, OCIAD2, COX7C, GGT1, RPS7, RPL19, RPL23A, PSMA7, ERH, ATP5F1E, SNRPF, CDKN3, RACK1, EEF1B2, MT2A, TMA7, HSBP1, EIF3K, HSPE1, RPL15, NME1, SNRPG, LSM5,
CCT5, COX6C, RPL36A-HNRNPH2, NDUFA6, NDUFB2, ATF4, ATP5MC3, HINT1, MT1E, PDCD5, PSMB2, COXFA4, BOLA3, RPL34, SPCS3, SUB1, DBI, EEF1A1, SRI, MRPL51, CD63, COX5A, SNRPD2, PEBP1, RPL30,
SSR3, LSM3, PFDN2, PPA1, RANBP1, TRMT112, VPS29, SNRPD3, UQCRQ, ZNF569, RPL7A, RPL27, NDUFB6, BTN3A3, CLVS1, NPM1, NDUFA12, RPA3, GTF2A2, RPL32, RPS29, SF3B6, SOD1, POMP, LDHA,
NSUN7, HSP90AA1, PTMA, COX4I1, MTCH2, TXNDC17, SERF2, BPGM, PSMB4, TUBA1C, FRG2, PSMB1, ATP5PD, DSTN, RPS16, PCLAF, TATDN1, MMP3, RPLP1, S100A11, ATP5IF1, SHPRH, SLC25A5, RAB11A, ZCRB1,
RPL39, INSL4, CENPN, TNS4, NME1-NME2, CISD1, ACTG1, NDUFAB1, UXT, RPL10A, NDUFS3, SPCS1, ATG3, COMMD8, PEAR1, RPS18, PDIA3, B2M, DAD1, PCNA, C12orf75, NOP10, MRPS30, SAP18, SRP14,
AK6, RNF181, PSMA1, PAGE2B, RPL6, RPS2, FRMD6, FKBP3, ATP5PO, TBCA, CALM1, CD44, NOL7, RPL14, EIF3L, KIN, RPS17, ATP5MC2, NDUFV2, ZNF655, AHCY, RPL29, EIF5B, LEPROTL1, SON,
TP53RK, TIGD6, NME2, LRR1, CDK2AP1, CD274, RAN, VMA21, NDUFAF2, PSMB3, TYMS, CCT8, TXNL1, SEC62, ESF1, AREG, GNG12, COX17, DMAC2L, KIAA1586, GSTO1, RPS26, NDUFS5, TARDBP, NSA2,
UFD1, MRPL39, NDUFC2-KCTD14, RPL22L1, PTGIR, EIF3M, HEBP2, PYURF, SEC61G, LYSMD2, NDUFAF4, FGF5, AP1AR, IER3IP1, CNIH4, TAF1D, SEC61B, SSBP1, NQO1, MRPS35, LAMTOR5

Decreased expression (1179):
PPP2R1A, SLC33A2, CSDC2, MAGI1, LOC112694756, SLC22A17, RAB8A, SHARPIN, CRIP2, DHX37, PKM, HDLBP, INTS1, HACL2, ATG101, DGCR6L, BCL7C, GPS1, MAPKAPK2, TBCB, ANAPC11, BRAT1, MAP2K2, CCT7, TANK,
CAMK1, TRIP6, THAP7, LMNA, JUND, FES, PPM1G, POLD2, MRPL30, POLR2E, DNPH1, B3GAT3, RPS14, UNC45A, SSNA1, USP5, TRAF7, PDZD2, BCAR1, ABCF3, EIF3C, FAM50A, AP2M1, SDC3, CUEDC2,
TRIM28, RASA4B, GNB2, CD2BP2, MKI67, CCND3, RABAC1, CLU, EEF1A2, BOP1, FLNA, AKR7A2, GPC1, FOXP1, PAQR4, SYNPO, IMPDH1, TBC1D1, COX8A, FZR1, SSU72, HS1BP3, ASB6, FAAP20, GSDMD,
NAT14, LOXL1, E2F1, LRPAP1, PACSIN3, PDXK, VPS28, HAPLN3, KAT8, PLEC, IST1, PLCXD1, CDC34, DAXX, AP2S1, COMMD4, RANGAP1, BLOC1S1, DTYMK, LINC02762, UBL4A, TLN1, PRPF8, NPPC, MECR,
PHPT1, UQCRC1, VCP, LSM14B, CHD4, CTNND1, TMEM238, CHID1, NDUFS8, MRPL41, COG4, ABLIM1, TMEM63B, PTOV1, CCDC12, BMS1, KCTD2, MEPCE, CD320, SOX9, OLFML3, CERCAM, C1QTNF2, SNRPB, SIN3A,
PSMC3, MCRIP1, SIL1, SLC6A4, SCAP, B4GALT1, GUK1, PICK1, ENO1, SEMA3B, SMAD3, SPSB1, SEC61A1, NDUFA11, CDC42EP4, RPL18, PINK1, SDSL, KRT17, TUBB4B, DDIT4, TUBGCP2, GAS6, CYB5R3, INTS5,
PROC, SLC39A3, UBA1, DYSF, TIMM17B, WNT6, ZCCHC24, TBL3, PTPRA, LAGE3, FAM3A, CNN1, HSPB1, DNAJB2, LENG1, PRKD2, ZBTB45, SAFB, CPNE1, MRTFA, DNAJC11, CARHSP1, CCDC167, MAF1, MVP,
NDUFB7, EEFSEC, CENPM, PSMD3, PAFAH1B3, IKBKG, LZTS2, TOM1, FIS1, REPIN1, BOK, SNX8, PPP4C, LRP10, AGTRAP, TKFC, MAP7D1, ACAP1, POMGNT1, MAPK12, CAPNS1, SPNS1, STX4, RNASEH1, TPGS1,
AMDHD2, WDR18, ECI1, CALR, CANT1, MICALL1, ARIH2, REEP2, CYBC1, HUWE1, PYCR1, MANBA, SDF2L1, BRICD5, POLR3H, OGDH, OAZ1, SERTAD3, TNIP1, ARFIP2, DHRS2, SYTL1, AP1M1, HYAL2, BIN1,
CENPB, GNS, UBE2Z, SUV39H1, FAM110A, NT5C, HBP1, PNMA6A, ZNHIT1, FGD1, TRIO, DAPK3, EIF3B, ACOT1, SLC52A2, SLC25A29, MED25, NLGN2, PRRC2B, MRPS34, ARF5, ATOX1, KREMEN2, MTLN, NT5C3B,
CLTA, MRPL37, SIVA1, BCKDK, LAMTOR4, ALDH16A1, RMND5B, TRAP1, SCYL1, CTU1, REXO2, DPP7, GPR137, TNIP2, DNASE1, CD81, C19orf81, TRMT2A, NDUFB10, ALOX5, RAD9A, FLYWCH1, SIRT2, NDUFS7, SLC66A2,
MAGED1, BRD2, TBC1D9B, KCTD17, EDF1, VAMP5, PKMYT1, EIF5AL1, ANXA6, ZCCHC3, TBC1D22A, SSC4D, MSLN, PEF1, EIF6, HINT2, MRPL14, CLPTM1, TSPO, SLPI, IDH2, NAA38, BABAM1, SYNGR1, SNX17,
P4HB, PGAM5, EGLN2, KLHDC4, C1QL1, FOLR2, FADD, TOMM40, ST3GAL4, IPO13, KLHL25, MPST, NPLOC4, NCAPH2, INTS11, TEDC1, CDIPT, CHCHD6, POLD4, BCL2L12, CISD3, CHERP, LGALS1, TBCD, C19orf25,
RPS6KA1, FOXS1, POFUT1, CAVIN1, NDUFV1, CPTP, NES, SRMS, TMEM222, GSN, SPECC1L, MRPL12, NF2, MYDGF, HNRNPAB, SPHK1, SLC25A1, GEMIN4, BLCAP, FASN, CCDC137, NSUN5, TAPBP, PLXNB2, RAB34,
SGTA, LGALS3BP, COQ9, RALY, PRPF6, EHBP1L1, CHAC1, RPL37A, GRN, PLSCR3, ACYP2, TMEM37, MXD3, HAGHL, KCTD15, TEDC2, PSMD2, ADAR, SNRPA, VGLL4, POLR2F, GADD45B, CCNI, PFKL, UNC13D,
ENO2, CKB, VPS51, MYH9, ZDHHC12, TSPAN17, MTG1, VPS72, LRP3, SLC29A2, CHPF, PGAM4, UCP2, VCL, NELFB, PMPCA, FBXW5, TPI1, NELFE, THOP1, AMOTL1, DTX2, PLEKHG2, NPDC1, CHMP6,
FDXR, SLC3A2, PAF1, GTF2F1, CD151, KHSRP, FLOT1, TRAPPC1, RTCB, UACA, ESYT1, TMEM205, AHNAK2, CABIN1, MLF2, HAUS8, FBXL15, TMEM214, INPP5J, SDF2, XRCC6, KPNA6, LRRN1, MCM7, MPG,
CSNK1D, CHST12, NAGLU, PITPNM1, WDR13, SLC27A4, HDHD5, NAT10, NECAB3, THEM6, HAX1, ASPSCR1, CHD3, MOGS, TRPC4AP, ABHD4, APBA3, ANAPC5, MIEF2, SAMD11, ST3GAL2, PTGES2, ATP6V0C, UBC, CASKIN2,
AURKC, AP1S1, KRT81, ATPAF2, CDK9, PPP1CA, PIGQ, COL6A2, RUVBL2, SMYD5, ADORA1, LMNB2, ZNF740, CHST14, MCRS1, STEAP3, CIB1, TMEM109, SHKBP1, CDK11A, USP22, P3H1, TMEM160, SPG7, MVD,
EML3, KPTN, PRKAR2A, NOL9, NECAP2, EVL, ENO3, PGF, DYNLL2, NSMCE1, ARL2, E4F1, SLC35F6, EIF4E2, PPIE, VPS39, PSMB5, MED16, SLC27A1, GTF3C5, NIPSNAP1, DENND5A, TM9SF4, PPAN-P2RY11, MYBL2,
TESK1, DOK1, GNPTAB, OBSL1, ARVCF, PCYT2, MFAP2, ZFYVE27, TNFRSF1A, OGFR, PROSER2, SS18, SLC5A6, BAIAP2, MICOS13, RBM38, PPP1R13L, PFKP, ELFN1, CORO7-PAM16, STUB1, CCND1, UQCC3, TACC3, PI4K2A,
METRN, GPR108, CHAF1A, APBB1, CSK, MIA3, PUS1, BCAT2, CDIP1, POM121, NR2F6, CDK4, SAMM50, SF3B5, STARD10, PNPLA2, KPNB1, PIH1D1, JMJD8, A1BG, PNPLA6, SCD, MEAK7, ARHGEF40, RNPEPL1,
FAM174C, OXLD1, URGCP-MRPS24, ASL, YDJC, ADGRE5, STK11, PHRF1, ZNF579, YKT6, QTGAL, RNASEH2A, TMEM132A, SPSB2, TPRA1, BAG6, SCO2, SNN, DOK4, JPT1, LSM4, SUN2, ACOD1, ARPC4-TTLL3, PHGDH,
EP400, LY6E, SMPD1, DNMT1, FADS2, R3HCC1, MIDN, RNF126, RNPEP, SIX5, HOMER3, FPGS, DDX56, UBXN1, JTB, PLEKHO1, CENPX, UNC93B1, NAA40, ENC1, HOMER2, TWF2, CXXC1, C1QTNF12, LAMP1,
EPN1, PITX1, NUBP2, LOXL4, TBC1D17, UBE2J2, SLC6A8, GALE, DHRS4L2, C1orf198, MEIS3, TAF6, POLD1, NUP188, GAMT, ATXN7L2, SFTPA2, PRMT2, PLEKHG3, SIRPA, PINX1, TENT5B, MAN1B1, VPS4A, PTCD1,
DDA1, STOML2, ORAI1, INPP5K, FOSL2, GRINA, SAP130, KLC1, SERPINH1, RNF26, HDGFL2, FOXRED2, ROMO1, C16orf95, TUSC2, AKT1S1, SHISA5, RAB43, SLC12A4, HEXD, CHKA, TMEM9, TRABD, EIF4A3, METRNL,
PPP1R9B, AFG3L2, SCAMP3, LSR, CCM2, GPAA1, ETHE1, ALDH1B1, TCFL5, RPS5, ATG4B, LUZP1, EFHD2, POLDIP3, QPRT, GET4, ECH1, FAM114A1, SORT1, SDF4, BAD, MLLT6, DGKZ, ZNF592, FKBP4,
FSCN1, SELENOM, NT5DC2, DVL1, ANKRD52, TP53I11, DNAL4, YIF1A, PKN1, WWC3, WDR46, ZDHHC18, RNF138, TMEM134, CCDC97, CTSD, CDR2L, CSNK1E, HDAC5, SRP68, MAP4, MGRN1, NFYC, BIRC5, KEAP1,
NACC1, DDRGK1, THOC6, PDK2, TNS3, SMARCB1, ARSA, SF3B3, BRD3, DNM2, RNF31, NDUFA13, SLC35A4, CLEC11A, MOV10, CXXC5, ADD1, CCAR2, IRF3, CPSF4, MYL6, ARC, ABTB1, SLC35E1, CPNE2,
ACOT2, CNPY4, PLEKHF1, SUMF2, POMZP3, GPNMB, TFDP1, FAM89B, CREB3L4, YEATS2, SH2B2, ANO10, NTMT1, RASSF4, CST3, CDKN1C, PLCD1, RRP12, ASB1, PWWP2B, RUVBL1, PYGB, CENPF, DCTN2, AURKAIP1,
NME6, RPS19BP1, RABGGTA, NR1D1, CD70, MBOAT7, MTG2, SDHAF2, TUBB, SCX, ECSIT, CNPY3, TSSC4, SELENOO, NOL3, B9D2, DVL2, ITPA, PARN, LRRC57, TJAP1, KCNMA1, POLDIP2, TRPM2, TFDP2,
SIPA1, SPTAN1, CCDC22, SCAND1, UQCR11, NCAPD2, C1orf122, USP11, SUPT6H, PARP6, EGFL7, TRRAP, STX5, VDAC2, CA12, RBM4B, GALNT17, DDX49, CLUH, STIP1, DNAJC5, FIBP, TK1, YIF1B, SIGIRR,
GIPC1, SREBF2, MVK, HMOX2, ZNF74, INKA2, XPO1, PACS2, SDC1, CLSTN3, C6orf89, SLC12A7, TMEM185B, CLEC16A, EFNA1, ITPKA, NAIF1, PTK7, MSMO1, NBR1, PEX14, SNRPN, DNAJB1, TGFB1I1, SMARCA4,
COMTD1, NCAPG, CCNY, GPR107, PLEKHJ1, ZMPSTE24, MINDY4, IRGQ, HNRNPD, HDAC3, TARBP2, WDR82, DGCR8, ZBED8L, THOC5, MUC1, ADA, ZW10, CCDC28B, AP5B1, MFAP1, UROS, VPS33A, DHRS4, KCNJ3,
PLAC9, RIPOR1, LSM7, RUNX1, PCIF1, DHX8, SSH3, IREB2, MAGED2, SLC25A26, DNLZ, JOSD2, CRTAP, AGPAT2, SLC29A4, NCSTN, CTXN1, SLC27A5, BATF3, CCDC85B, RNF40, ARFGAP1, DBNL, SOX18, RMND1,
UBB, CARS2, NINJ1, NEURL1B, IMPDH2, RAB1B, SRF, LRRC20, EARS2, LAS1L, GLI2, TNRC18, ARHGEF12, EDC4, SHCBP1, TUFM, GRIPAP1, IGSF8, FHOD1, ZNRD2, ANKRD9, AXIN1, CKAP5, CRELD1, CCDC102A,
USP25, RNF216, IPO4, MTCH1, ETF1, TTC23, PHLDB1, ASAP1, IFRD2, UBL7, RBP1, NCAM1, LRRC41, IL10RB, RHOG, TFPT, ILF3, APEH, IL31RA, RASGRP2, GNAZ, UBE4B, ANXA11, GCDH, TRAPPC12,
ASTN2, CLDN4, ITGA7, KIF4A, POC1A, EPHB3, BTRC, GPRC5A, ARHGEF25, SORBS3, YPEL1, RFT1, RPL18A, GMCL1, SURF6, EMC9, SEMA3F, CIC, EIF4EBP1, KCNIP3, RAB40C, KLHDC3, PARVB, DNPEP, VPS16,
CUEDC1, GID8, PLOD1, TMEM141, HMGXB3, TSTD1, ADRM1, MAP1S, NTHL1, HCFC1R1, DDAH2, EPHX1, NISCH, ZBTB48, PTMS, SF3A2, DCAF15, RAP2B, POP7, ZFYVE26, NXF1, ACOT7, TECPR1, ZNF394, DHX30,
ARMC6, TAC4, SH3PXD2A, SUMO2, RIPK1, RAB4B, FKBP9, ACTR5, MAGED4B, LONP2, MCM5, SPATA2, NOP56, ATP6AP1, ADGRG1, BHLHE40, KLC4, PMM1, SLC38A10, PRMT2IP, GNG4, MCM4, TWNK, SREBF1, WNT11,
CDKN2C, DDX54, ALDOC, BSG, BCL7A, MED24, NUDT16L1, EFTUD2, SEMA7A, CNDP2, AACS, LMF2, IFI30, VPS35L, TFIP11, NOC4L, MEX3A, PEX39, JUN, AP2A1, FAM111A, GABARAP, CHD8, PDLIM7, PMF1-BGLAP,
DGAT2, GADD45GIP1, RASSF7, PEX16, ZNF444, CAPN10, NDUFAF8, MOB2, PPIL2, ROGDI, EXOC3, HSD17B10, TBC1D16, TTYH3, IFT140, MAEA, MMP2, HES6, NANOS3, ZNF133, TOP2A, CLIP3, TOR2A, P4HTM, TNNI3,
GOT2, CCNE1, MYL9, FBXW9, FUS, ZNF574, ASXL1, MRPS2, SMIM29, TRIM3, DDTL, ITGB5, RALGAPA2, CORO1B, SAP30BP, QSOX2, TMEM186, PMVK, MAPKAPK3, TAGLN, POMGNT2, FLOT2, LRSAM1, RPN1, PFKFB4,
DHCR7, DNTTIP1, SOCS1, NOTCH3, THY1, MKS1, NPRL3, IFT122, KPNA1, SZRD1, AHSA1, RPL8, METTL22, RNPS1, FBXL18, PRCC, DGCR2, PLXNA3, VPS18, RABL6, SPPL2A, NLRX1, TMEM179B, PPM1J, APMAP,
TBC1D2, MPP2, RBM10, SLC7A6, PARVG, RFX1, RANBP3, DHRS11, TCEA2, PSORS1C1, SNX21, TBC1D20, MAP2K5, SNAP47, DUS2, ARSI, TRMU, DNAJC8, HMBS, PHC2, PRR36, EPB41L4B, MZT2B, NDC1, RRAS2,
MTMR14, RRP7A, NAGK, METTL26, SDC4, SERTAD1, CASP3, UBXN6, SYCE1L, FASTKD4, ZYX, GET3, MRPS7, MTHFD1, SPATA2L, POLR2L, PYGO2, GPR161, ARHGEF19, BYSL, VAV2, HM13, RPS15, VPS13D, CDC25B,
DHX38, MARK4, PRPF19, FAM168B, LAMC3, PRAF2, DOCK6, INTS4, KRT8, KDM4B, WDR24, FTL, SHC2, UBE2C, ALPK2, ISY1-RAB43, STX3, ATAD3A, PIP4P1, FAM20C, PIP4K2A, CCDC80, PAXX, TEAD4, MAFK,
JOSD1, EIF3I, MAD1L1, GRB10
